Organism: Homo sapiens
Source: Harmonizome dataset LINCS L1000 CMAP Signatures of Differentially Expressed Genes for Small Molecules
Set type: small molecule perturbation
Association: gene-small molecule associations by differential expression of gene following small molecule perturbation
Measurement: gene expression by L1000 assay

Increased expression (22):
ALDH3A1 ALDOA ASCL1 CBR3 CEP15 CLEC11A DUSP5 EMX2 ENPP2 ESR1 H1-0 LY6E NR1D2 PCLO PDZK1 PXMP2 QPCT S100A9 SLC47A1 UGCG VDAC1 XPO7

Decreased expression (59):
FHL1, IL32, P4HA2, TUBA4A, EPHB2, COMP, TSPAN13, APOD, ALDH1A3, MEOX2, JCHAIN, MGP, TFF1, YWHAE, IGKC, SERPINB5, BZW2, ALDH2, TPSB2, GATA6, SERPINE1, CYTH1, COL14A1, KRT14, SPINK1,
EIF5A, EDN1, RNASE4, SNX7, NEDD9, TPSAB1, CLEC2B, OPN3, TMEM47, AQP3, GALNT6, DCN, ACTC1, 1060P11.3, SEMA3C, KRT17, PTGER4, SRPX, CYP1B1, EFS, FABP7, PLAGL1, HOPX, FOLR1, PLA2G2A,
ABL1, EPHA3, COL8A2, MMP2, LUM, CFD, IER3, LRRN3, MFAP2

Set: BRD-K37720887_SB-525334_HA1E_24_h_0.04_um
